Organism: Rattus norvegicus
Source: Enrichr library DrugMatrix
Set type: genes differentially expressed in rat or human cells and tissues after a compound
Resource: https://ntp.niehs.nih.gov/drugmatrix/

Up-regulated or higher (294):
Aadat, Abcc2, Abhd14b, Acox2, Acss2, Adh4, Adhfe1, Adora3, Adss2, Auh, Agxt2, Aifm1, Ak2, Ak3, Akap4, Akr1c14, Akr1d1, Alb, Aldh3a2, Aldh6a1, Amacr, Amfr, Ankrd46, Apoa5, Atp5f1a,
Atp5f1c, Azgp1, Banf1, Bcap31, Bckdhb, Bkgd, Bri3, Bsg, C13h1orf115, C1s, C2, C3, C4bpa, C5h1orf50, C9, Calm3, Ccdc28a, Ccl22, Ccl6, Ccs, Cd14, Cd302, Cdc50a, Cdh1, Cdh17,
Cdo1, Cept1, Ces1c, Ces1e, CES5, Cfi, Chmp5, Chpt1, Clta, Clu, Cnn3, Comt, Cp, Cpne3, Cpped1, Cpq, Cpt1a, Ctsc, Ctsd, Cxcl12, Cxxc5, Cyb5a, Cyp1a2, Cyp2a2, Cyp2c11,
Cyp2c6, Cyp2e1, Cyp3a18, Cyp3a23-3a1, Cyp3a9, Cyp51, Cyp8b1, Dcxr, Ddc, Ddx6, Dhtkd1, Dio1, Dnpep, Dpys, Dram2, Dusp7, Ebp, Ebpl, Echs1, Eci3, Eef1b2, Ei24, Eif5, Emc3, Enpp2,
Enpp3, Ephx1, Erlin1, Esd, Etf1, Fads1, Fahd1, Fgfr2, Furin, Gabarap, Galm, Gdi2, Gjb1, Gk, Glod4, Glod5, Glyatl2, Gne, Gphra, Grhpr, Gsap, Gstm1, Gsta3, Gtf2h5, Gucy1b2, Gusb,
Gys2, Hacl1, Hadhb, Hao2, Havcr1, Hexa, HIAT1, Hibadh, Hmga2, Hmgcs1, Hnrnpm, Hoga1, Hp, Hprt1, Hsbp1, Hsd17b2, HSD3B, Hsd3b7, Hspa5, Icam1, Idi1, Il1rap, Inhbe, Inmt, Ip6k1,
Itih4, Jade1, Kank1, Klf15, Pnp, Klkb1, Kmo, Krcc1, Lamp1, Lamp2, Lcat, Lcn2, Ldhd, Lgals8, LOC120101643, Lrpap1, Lyplal1, Man1a1, Maob, Msmo1, Mtarc2, Mvk, Mxd4, Napa, Ndfip1,
Ndufb11, Ndufb5, Nfe2l2, Ninj1, Nipsnap3a, Nit1, Nit2, Nlrp6, Nptxr, Nqo1, Nr1d2, Nr1h3, Nt5e, Oaf, Orm1, P4hb, Paics, Pbld1, Pcca, Pck1, Pcolce, Pdcd6, Pdia3, Pecr, Perp,
Pgk1, Pgrmc1, Plbd2, Plekhb1, Plg, Plpp3, Pon1, Pon2, Popdc2, Ppp4r3a, Psenen, Psma1, Ptger3, Pyroxd2, Rab5if, Rcbtb2, Rcl1, Rdh16, Reep6, RGD1564906, Rida, Rnase4, Rnd2, Rnf103, Rnf128,
Rnf130, Rnls, Rpsa, RT1-Da, S100a16, Sc5d, Scp2, Sdc2, Sec11a, Sec11c, Selenbp1, Selenof, Selenoh, Selenoi, Selenop, Serpina10, Serpina3c, Serpina3m, Slc10a1, Slc19a2, Slc25a10, Slc27a2, Slc31a1, Slc37a4, Slc38a3,
Slc38a4, Slc40a1, Slc8a2, Slco1a1, Smpdl3a, Sorbs1, Sorbs2, Srd5a1, Srsf5, Ssna1, Stap2, Stmp1, SULT1C1, Sult1e1, Dst, Syvn1, Tacr1, Timm10, Timm8a1, Tmbim6, Tmem150a, Tmem176a, Tmem205, Tmt1a, Tprg1l,
Tram1, Trim5, Tspan12, Ube2g1, Ubl3, Ubqln1, Ugp2, UGT1A6, Ugt2b15, Uqcrh, Vegfa, Vrk3, Washc3, Xylb, Ybx1, Ybx3, Zfp36l1, Zfyve21

Down-regulated or lower (306):
Cdkn1a, Cyp2f4, Ier2, Ube2g2, LOC685548, Acta2, Pigu, Tsku, Gc, Serpina3n, Rps15, Rps6, Psmc2, Pemt, Nedd4l, Pgam1, Gbe1, Bmal1, Secisbp2l, Katnbl1, Uba2, Rarres2, Ubl4a, Rps10, Ergic1,
Fbp1, Cavin3, Uso1, Sparc, Prdx1, Gsta2, Rrbp1, Acox1, Eif2s1, Ibsp, Rbis, Btf3, Acy1, Mrpl17, Csrp1, A2m, Msrb1, Guk1, Macroh2a1, Pkp2, Hrg, Fasn, Spcs3, Ndufs7, Enc1,
Arl8b, Asic3, Insig2, Eif4g2, Atp5mf, Calm2, Pgrmc2, Olig1, Tfrc, Lrp1, Khk, Sdhb, Stat3, Rps8, Decr1, Nme2, C1qbp, Smpd1, Myadm, Tat, Fam98a, Slc16a1, Rnf10, Pcbp1, Retsat,
Cyp4f6, Fabp2, Nipsnap1, Cmbl, Phlda3, Tmed10, Akr1a1, Kansl2, Slc25a25, Retreg1, Apoc1, Gstt3, Atp5mc1, Col4a1, Pkdcc, Prlr, Phb2, Timm23, Gars1, Cox5a, Crem, Psmg1, Prodh2, Cela1, Pnrc1,
Rps11, Dnase1l3, Ndufb8, Nr0b2, Cops9, Nsdhl, LOC302085, Myh9, Gnmt, Upb1, Abcb11, Vamp4, Polg2, Pklr, Psmb9, Timm13, Ndufa3, Fbxw11, Ndufa5, Abcc6, Clpx, Txn1, Rpl10a, Ndufv2, Gldc,
RGD1561181, Mrps5, Gckr, Jtb, Sigmar1, Tpt1, Ola1, Erp29, Ghdc, Sub1, Sars1, Acadl, Asgr2, Tgoln2, Cox7b, Avpr1a, Map2k5, Nsun2, Wdr83os, Fads2, Nrep, Fgb, Cxcl1, Urod, Serpini2,
Kdelr2, Serp1, Rps17, Acly, Pgap6, LOC100125365, Ang, Tln2, Tst, Eef2, Pdlim1, Kynu, Tmed9, Psme4, Sar1b, Hacd2, Ctsh, Usp38, Copa, Ldha, RGD1565157, Tmem223, Pfkfb1, Shmt2, Psmc1,
Smad5, Orc4, Wbp2, Acadm, Btg2, Lage3, Rpl10, Rrp7a, Nop9, Cd36, Aox1, Wdr18, Cycs, Prodh1, Pdk4, Stac3, Fem1b, Sod1, Rpl32, Kdelr1, F5, Rpl39, Ppp2ca, Psmb3, Pnpla2,
Itih3, Mtarc1, Rps3a, Zfp36, Mrps16, Gda, Tubb4b, Hmgn1, Zfp354a, Ccdc47, Prelid1, Cox18, Atp5mc2, Acads, Ppp1r3c, Eif4a1, Pts, Slc25a3, Trir, Tns1, Bola1, Gck, Aspg, Scarb1, Ppa1,
Cfap20, Samm50, G3bp2, Pigr, Rhoa, Lamtor2, Csad, Mpc1, Slc38a2, Urah, Rbp1, Ethe1, Spp2, Rpl23, Ca3, Notch2, Ldhal1, Cope, Cisd3, Ppif, Sumo3, Pttg1ip, Use1, Ndufb10, Mgst1,
Rpl12, Ncln, Mat1a, Hspa8, Mst1, Mogs, Psma4, Mpnd, Rpl6, Crot, Psma5, Copb2, Abi1, Cyp17a1, Acaa2, Cth, Psme1, Rps19, Mfsd2a, Mbl1, Immt, Fabp1, Minpp1, RGD1563521, Fetub,
Ahcy, Apcs, Itpa, Pxmp4, Mif, Rraga, Rnf8, Lyve1, Ftcd, Rack1, Atp1b1, Ctsl, C4bpb, Kmt2b, Tmed7, Dgat2, Serpind1, Papolb, Srm, G0s2, Gamt, C1qa, Rpl21, Nudt4, Wfdc2,
Chka, Sptbn1, Kctd6, Cyp2c22, Sds, Papss2

Gene list: Rofecoxib-1550 mg/kg in Corn Oil-Rat-Liver-5d
